tacrine-2633
Homo sapiens, Harmonizome dataset CMAP Signatures of Differentially Expressed Genes for Small Molecules

Set type: small molecule perturbation
Association: gene-small molecule associations by differential expression of gene following small molecule perturbation
Measurement: gene expression by microarray

Increased expression (98):
ADGRB1, AGT, ANK1, ANPEP, AP2A2, APBA1, APLP1, ARHGEF10, ARHGEF15, ATG16L1, BMP6, BPNT1, CA4, CA5BP1, CACNA1I, CD84, CFAP74, CLTA, CPLX2, CTDSPL, CTSF, CYP2A6, CYP2C9, DTX2, EIF4G2,
ETNK2, FGFR1, FGFR2, FOXI1, GABRR2, GPSM3, GSDMB, GSTT4, HABP4, HDAC11, HEYL, HLA-C, HSD17B14, IGFBP3, IPO9, ITPR3, JHY, KCNK5, KITLG, KRT24, LARP7, LIME1, MAP3K9, MARK4, MIR9-1HG,
MRTFA, MST1, MTHFD2L, MTM1, MXRA8, MYF5, NCAPH2, NCR2, NDN, NOL12, NOP16, NOS1, NR2E3, NRG2, OMG, PARVA, PATJ, PDAP1, PIK3CD, PLAU, PLD2, PTPRCAP, QPCTL, RAB30, RBM5,
RND1, RPL23AP32, RPS4Y1, SCHIP1, SCUBE3, SH3BP2, SIDT2, SIX1, SLC23A2, SMR3A, SND1-IT1, SNTA1, SPAG8, SPTAN1, SUGP1, SYNGR1, TFAP4, UPK3B, USB1, UTRN, VEZT, WNT16, ZNF154

Decreased expression (99):
- ZNF250 (zinc finger protein 250)
- VAX2 (ventral anterior homeobox 2)
- FBXL4 (F-box and leucine rich repeat protein 4)
- ANKRD40 (ankyrin repeat domain 40)
- TTLL1 (TTL family tubulin polyglutamylase complex subunit L1)
- DNAJB4 (DnaJ heat shock protein family (Hsp40) member B4)
- TMC7 (transmembrane channel like 7)
- HLA-J (major histocompatibility complex, class I, J (pseudogene))
- KLHL25 (kelch like family member 25)
- SLC4A8 (solute carrier family 4 member 8)
- MRPL2 (mitochondrial ribosomal protein L2)
- PRSS22 (serine protease 22)
- CBR3 (carbonyl reductase 3)
- CEP97 (centrosomal protein 97)
- HOXC10 (homeobox C10)
- CD79B (CD79b molecule)
- SCAMP5 (secretory carrier membrane protein 5)
- PMP22 (peripheral myelin protein 22)
- GAMT (guanidinoacetate N-methyltransferase)
- MICAL1 (microtubule associated monooxygenase, calponin and LIM domain containing 1)
- HIRA (histone cell cycle regulator)
- KLF11 (KLF transcription factor 11)
- TSPAN1 (tetraspanin 1)
- TUBGCP5 (tubulin gamma complex component 5)
- ARHGEF16 (Rho guanine nucleotide exchange factor 16)
- H2BC17 (H2B clustered histone 17)
- PCSK7 (proprotein convertase subtilisin/kexin type 7)
- EML4 (EMAP like 4)
- GATC (glutamyl-tRNA amidotransferase subunit C)
- KREMEN2 (kringle containing transmembrane protein 2)
- SLC26A6 (solute carrier family 26 member 6)
- CDK20 (cyclin dependent kinase 20)
- EDEM2 (ER degradation enhancing alpha-mannosidase like protein 2)
- GTF3C5 (general transcription factor IIIC subunit 5)
- CCDC9 (coiled-coil domain containing 9)
- EXOC5 (exocyst complex component 5)
- NAT9 (N-acetyltransferase 9)
- SLC35C1 (solute carrier family 35 member C1)
- TRIM25 (tripartite motif containing 25)
- FSD1 (fibronectin type III and SPRY domain containing 1)
- PHC1 (polyhomeotic homolog 1)
- ZNF767P (zinc finger family member 767, pseudogene)
- SCN1B (sodium voltage-gated channel beta subunit 1)
- TICAM1 (TIR domain containing adaptor molecule 1)
- ABLIM3 (actin binding LIM protein family member 3)
- SLC8B1 (solute carrier family 8 member B1)
- SMG1 (SMG1 nonsense mediated mRNA decay associated PI3K related kinase)
- COBL (cordon-bleu WH2 repeat protein)
- PHEX (phosphate regulating endopeptidase X-linked)
- MBTPS2 (membrane bound transcription factor peptidase, site 2)
- FKBP5 (FKBP prolyl isomerase 5)
- HERC6 (HECT and RLD domain containing E3 ubiquitin protein ligase family member 6)
- PARP12 (poly(ADP-ribose) polymerase family member 12)
- METTL25B (methyltransferase like 25B)
- RPS6KA4 (ribosomal protein S6 kinase A4)
- MT1HL1 (metallothionein 1H like 1)
- LHFPL2 (LHFPL tetraspan subfamily member 2)
- ZNF446 (zinc finger protein 446)
- USP20 (ubiquitin specific peptidase 20)
- FAN1 (FANCD2 and FANCI associated nuclease 1)
- TUBA3C (tubulin alpha 3c)
- TBL1XR1 (TBL1X/Y related 1)
- MMP9 (matrix metallopeptidase 9)
- EXD3 (exonuclease 3'-5' domain containing 3)
- SLC68A1 (solute carrier family 68 member 1)
- TSPYL2 (TSPY like 2)
- ENTPD7 (ectonucleoside triphosphate diphosphohydrolase 7)
- TUT1 (terminal uridylyl transferase 1, U6 snRNA-specific)
- MXD3 (MAX dimerization protein 3)
- IFI35 (interferon induced protein 35)
- LOC390998
- EMSY (EMSY transcriptional repressor, BRCA2 interacting)
- RASSF1 (Ras association domain family member 1)
- PLPP2 (phospholipid phosphatase 2)
- FKBP14 (FKBP prolyl isomerase 14)
- TCTN2 (tectonic family member 2)
- CNNM4 (cyclin and CBS domain divalent metal cation transport mediator 4)
- NPM3 (nucleophosmin/nucleoplasmin 3)
- ERN2 (endoplasmic reticulum to nucleus signaling 2)
- EGLN2 (egl-9 family hypoxia inducible factor 2)
- ACTR8 (actin related protein 8)
- NUDT6 (nudix hydrolase 6)
- ZKSCAN4 (zinc finger with KRAB and SCAN domains 4)
- MOCS3 (molybdenum cofactor synthesis 3)
- GRPR (gastrin releasing peptide receptor)
- PIGA (phosphatidylinositol glycan anchor biosynthesis class A)
- VWA1 (von Willebrand factor A domain containing 1)
- NEK11 (NIMA related kinase 11)
- ULBP2 (UL16 binding protein 2)
- ARHGAP10 (Rho GTPase activating protein 10)
- RPAP2 (RNA polymerase II associated protein 2)
- ZNF669 (zinc finger protein 669)
- CYP17A1 (cytochrome P450 family 17 subfamily A member 1)
- SOX3 (SRY-box transcription factor 3)
- SPIDR (scaffold protein involved in DNA repair)
- MYO1F (myosin IF)
- MAB21L4 (mab-21 like 4)
- DGKE (diacylglycerol kinase epsilon)
- MYLIP (myosin regulatory light chain interacting protein)
